Striatum RNA M34 Module (Darkmagenta) PMID26900923
Homo sapiens, Enrichr library HDSigDB Human 2021

Study: PMID:26900923
Set type: gene signatures collected for Huntington's disease research
Resource: https://www.hdinhd.org/

Genes (168):
PSIP1, ZNF281, PPAT, PCDHGA8, UTRN, MAPK1IP1L, DCAF7, SGCZ, CSMD3, DIAPH2, SH3KBP1, JADE1, GALNT1, ADNP2, GREM2, FAM124A, CDYL2, RIMBP3B, SDE2, ZBTB43, EFHC2, PCDHGA7, ATMIN, PRKY, EIF4ENIF1,
REV1, KDSR, TBL1XR1, PCDHGB6, RIMBP3C, DCC, CMYA5, UBXN2B, WDR33, ATF2, CDH8, KCTD16, MRE11, NOTCH2, ZNF235, ARHGAP19, ZFP2, CETN4P, CREBRF, NRXN3, GRM7, MOSPD2, CARM1, CLCN1, RUNX1T1,
THRB, ABITRAM, CTCF, CBFA2T2, OGA, PPWD1, SLF1, STAG1, PBX1, OIP5, FAT3, ZNF831, CPAP, SMARCAL1, SCN3A, CNNM2, GCLC, NBR1, BMPR1A, SIN3A, PCDHGB7, FNIP1, BEND7, GXYLT1, KBTBD3,
KLHDC1, CCDC15, LRIF1, CPLANE2, SRSF1, ZC3H7A, USP12, CBFA2T3, FBXL3, PRKCA, TBC1D23, BAG4, OXCT1, ZBTB34, RELN, SGTB, AEBP2, TAB2, ZSCAN20, PRDM4, MAP2K6, ITFG1, ZHX1, CDH13, MCM5,
MED23, CD163, IL1RAPL2, PPIL6, NUCLEOLIN, GRAP2, RBMX, TM9SF4, PPP1CB, TFDP2, SLC35F1, OTUD4, LARGE1, USP42, KDM3B, EZH2, PCDHGC5, SPRTN, MMP16, CADM2, HNRNPUL2, PRKX, MAGI2, PHF21A, PRTG,
ADGRB3, PDE4B, TSR1, UPF2, AP3B1, RPE65, GGNBP2, SIAE, LCLAT1, FAM184A, PIK3CB, PIBF1, RIMBP3, TCEA1, ZNF667, LIG3, USP48, GALNT13, PCDHGB4, PNISR, TMEM63C, GRAMD4, TARS3, B3GALNT2, VTI1A,
KIF27, SRR, SERTAD2, SMYD3, PPM1A, LHFPL4, FREM2, SLC35D1, RBMS1, SLC2A13, SKIL, RCVRN, MUSK, SPATS2, CSGALNACT2, DDX42, OSBP, EAPP
